Organism: Homo sapiens
Source: Harmonizome dataset GEO Signatures of Differentially Expressed Genes for Viral Infections
Set type: virus perturbation
Association: gene-virus associations by differential expression of gene following viral infection
Measurement: gene expression by microarray

Increased expression (300):
CH25H, ZNF556, OPN1LW, IL1RAPL1, LOC100507022, GOLPH3L, IL33R, ERG, TTTY15, RSAD2, LCN1, HOXC8, S100A7, IFNW1, MED28, HOXA-AS2, FLJ36848, CRIM1, MEX3D, LRRC2, KLRC2, LRRC37A3, MAP1LC3A, TCAF1, MGAT2,
VSIG10, SPRR2G, PFKFB2, MITF, ADA2, XIRP1, TRPC4, ATN1, OMP, DNAAF1, CRY2, VCY, MAP2K6, ASGR2, ABCA12, TTC9B, DACH1, DHFR, LENG8, LSM3, PPM1L, SAMD10, EPN3, NUDT4, MYL3,
SYN3, TBR1, ENPEP, IL3RA, LOC100291323, STX12, SPATA25, GPX3, OR52A1, LINC00482, HBE1, LRATD1, RPL36A, RSL24D1, MT1A, ARPC3, RFX4, SEMA5B, CENPB, CT47A11, BEX1, SMCR5, DOCK3, SPAG9, FAM110C,
SAA3P, MOS, HSPA12A, TRIM46, SEPTIN1, SIGLEC11, SYNE3, CLEC7A, SLAMF1, STXBP5L, GPR82, LOC729173, VAT1L, ZNF223, FGD1, POGZ, IFIT2, CYP3A5, GRIA2, CHST5, ITGA8, UPK1B, SLC25A51P1, MYC, EXD2,
ZNF138, SARDH, DOP1A, ITGAX, HDC, SRSF10, COXFA4L3, RPL13AP3, RRS1, SLC4A1, NCAPG, CAGE1, SLC5A2, NPR1, SERPINC1, KIF5A, MMP19, RBM41, AGTR2, DMD, SPRR3, CTTNBP2, OR8D1, BOLL, DGKH,
SREK1, SMA4, GKN2, MYBPC2, CTF1, RCHY1, RNF32, NRIP2, SCAMPER, TRIM72, EMILIN3, LCE2C, PRKCB, POLR2H, TAGLN3, ATCAY, KLHL15, ACAP3, IL34, PARP10, MYL10, MINDY1, ZNF582, IL10RA, SMCR8,
TBC1D9, ANKRD26, NRXN1, CFAP70, AQP10, VWA5B2, ZMIZ2, MRPL48, HEPH, TRIM51, WARS2, ARHGEF15, SLC2A3, NLRP10, MARCHF3, TMEM252, WFDC10B, GOLGA6A, CXADRP2, MUC8, NAT2, GNG2, LRRC38, SLC1A3, GOLGA8S,
ZBTB49, GPRASP1, ELAVL3, LOC100132661, PCP4, PDCL, GLRX2, WRN, SOX3, NUDT10, FBXO10, INS, PIK3CG, TTYH2, ZC3H13, AKAP4, DFFB, SLAMF7, MADCAM1, NBEAL1, MED26, LOC100506175, PPP1R3B, ERCC6L2-AS1, MUC19,
PRAG1, ZNF674, ADGRD1, CSRNP3, ITGAL, ECT2L, THAP10, SGO1, LOC100506571, GFAP, NHLRC4, SPRY3, FOXO4, LSM7, FBXO22, PDPN, SLC32A1, SMG1P1, SUFU, IYD, FAM117A, HSPA1L, JAML, PIK3R5, ACBD4,
KIRREL2, LINC01549, CCDC57, GABARAPL2, PLA2G3, MYO7A, APOB, STON2, PLEKHG4, GNRH2, TPTE2, RSPH6A, AP5S1, VWA5A, TOMM20L, ESR2, PCDHGB3, VDAC2, SYNE1, THAP1, LOC646999, CENPK, SOBP, PFN1P2, CDK1,
LILRP2, SUSD3, SGCZ, LOC727820, HCFC2, CDC42, ZNF740, CCIN, EFNA2, ZNF702P, DCAF10, RPS12, ECPAS, SLC16A12, AMPD3, DNAH2, GYS2, NCF4, RINT1, TDH, BICRA, SUCNR1, BEST3, KCNJ9, MDH1,
CPN2, ANG, NKAIN2, TAS2R13, METTL25, AKAP17A, GLRA1, LOC389033, DNAJC5, TBXA2R, GLYAT, GCOM1, FOLR3, EXOC3L2, NPBWR2, RASAL3, COL27A1, SIGLEC6, CISD1, SIX3-AS1, ERVH-6, HIC2, SCN7A, QTMAN, CIRSR

Decreased expression (300):
LIMK2, CST5, GUCY1B2, WASHC1, RAD21L1, CYP2E1, KCNMA1, LDHD, CASP12, CATSPERE, ZNF521, LRRC71, TRAM1L1, SYT5, MTIF2, TMEM169, TRPM4, GYG2, LARP1, BMP1, SYN2, PLD3, CHIT1, ITGA10, MOV10L1,
FBXL12, MED15, C1orf210, MCM9, HTR6, ANKRD18B, FBXO36, INTS4, CCR2, TMEM26, MAP7D2, P2RY14, MIR1245A, EHMT2, SLC39A4, NAV2, IRX2, WDR45, PDE7A, FGFRL1, S1PR3, MYBL2, ADGRE4P, SCN8A, FHL3,
C12orf42, DDR1, GSTM4, ADD1, AFMID, GJB6, ZNF558, LOC142937, LOC100132167, CYBC1, TET1, CD276, LOC100131508, FXYD5, POLR2I, MAPK3, CHRM3, TTTY1, ABHD3, APLP1, NTSR1, APOBEC3D, JAK1, SKA1, MYD88,
KLHL36, CCDC159, MORC2-AS1, MAPKAP1, KLHL30-AS1, LAMB2, POLD1, PNPLA6, TAFA5, TP53BP1, TFB1M, H1-9P, TBC1D1, LINC00667, STAMBP, ENOX2, IL18R1, IFNA8, FLVCR2, L3MBTL2, ATXN2, ASTE1, SLC5A6, R3HCC1L, FECH,
ARL16, GSTCD, PHF2, PODNL1, MBD2, RRN3, AQP9, OXA1L, GPC1, ZFPL1, CX3CL1, PCSK2, SCN1B, CYB561, TOR4A, FAM193A, GALT, PMS2P2, MMP14, CELF4, ELP2, L3MBTL1, SHC1, SYNGAP1, DNAJC27,
GJA3, CACYBP, KIF16B, PDGFB, CSNK1G1, TMED4, DKFZP547J222, GLT8D1, PIEZO2, TCF7, LOC100506990, WDR1, G6PC1, ASXL3, SPATA46, BCAS3, TTC17, PADI2, RGS14, ACSM1, NBEAL2, ZSCAN4, FARP1, CFHR2, CD83,
ZNF451, MMP23B, ZER1, BEND4, TXNDC12, CCDC150, ST3GAL1, NRM, FIZ1, SPAG17, LONP1, GALNT10, BCHE, SLC9B1, JOSD1, ORAI3, PPP1R3C, TPTE, ZFHX4, TMEM131L, HLA-DRB5, ALAS1, CDK14, NDUFV3, TRPM6,
ACSF2, ZNF358, CDHR3, TMEM268, UNC13A, STMN3, NUP160, FAM120A, HSD11B2, SH3RF3-AS1, PLPBP, ADAM17, MYH15, ZC3H14, BMAL2, HYDIN, RUFY3, PARP14, STK32C, PTGFRN, HOXB6, HOXC10, UBR4, TAP2, GAMT,
MINDY4, SLC61A1, SPI1, OXSM, FBXO38, SPTA1, GNGT2, NEK2, MICALL2, PLAA, ILK, TMEM115, ZBTB40, PPME1, ZNF471, COL19A1, MRGPRG-AS1, PKMYT1, IFITM3, LCK, EHMT1, TPGS2, TRADD, RXRG, NEBL,
ZFP30, MDH2, HOXA10, BMERB1, LINC00635, CLBA1, ETDB, RIC3, FZD10, SF3B2, TSPOAP1-AS1, MRAP, DPP9, SPSB2, MYLK3, TMEM185A, SLC75A1, ALDH4A1, HFE, PDIA5, ANKRD17, ATP23, SLC7A8, REG3G, CCNA2,
MAPK9, DOCK5, DPPA2, GMPPA, PPEF1, CXorf38, CCRL2, KDM5B, IGF1, POLRMT, GFPT2, SEMA5A, TIMM17B, KCNB2, NSMCE4A, AXIN1, ERVH-4, SLC13A1, REC8, SAR1B, LOC729970, GPRC5C, NCAPH2, CMBL, DNAAF8,
NPVF, SURF1, TMCO4, ASS1, TECPR1, GLI2, TRBV5-4, DEFT1P, DNAH8, AAR2, NAA80, FLJ42627, LDLRAD1, SACK1E, MAP2, NES, PNKP, CYTL1, B4GALNT3, FEZF2, RBM4, PIK3CD, GPR65, CELSR1, CUL3

Set: A-Vietnam-1203_CIP048_RG4-2004(H5N1)NS1trunc_3Hour_None_GSE43204
Study: GSE43204
Link: http://www.ncbi.nlm.nih.gov/geo/query/acc.cgi?acc=GSE43204
